CRCGN009_HEPG2_24H:K11
Homo sapiens, Harmonizome dataset Carcinogenome Chemical Perturbation Carcinogenicity Signatures

vorinostat 1.25 um perturbation at 24 h in HEPG2 (Carcinogenome)

Set type: small molecule perturbation
Association: gene-small molecule perturbation associations by differential expression of gene following small molecule perturbation
Measurement: gene expression by L1000 assay

Increased expression (286):
CDPF1 HERC6 UBE2L6 FOXO4 DNM1 CBR1 ALDOC MLLT11 CEBPZ STX1A POLD4 GPER1 ST3GAL5 HMG20B MVP LGMN GNAI2 LSR CGRRF1 CARMIL1 H2BC12 DUSP6 MYC RPS6KA1 CORO1A
TCEA2 STXBP1 PRKCD PLA2G15 SKIC2 TAC4 NUDT9 INTS3 ADGRE5 DFFA TBC1D10C ABHD4 VPS28 TIMP2 NUCB2 ZMIZ1 ABCC5 ADAM10 AMDHD2 TIAM1 TRAPPC6A BNIP3L SATB1 TBPL1 ISG15
ZDHHC6 TXNRD1 CCP110 AARS1 DCUN1D4 ARFIP2 STK10 IFI6 INPP1 ID2 EPN2 NIT1 CCND3 BAMBI GRN RAB11FIP1 IFIT1 BMP4 FBXO2 P4HTM ANO10 ABHD6 BBC3 LCN2 RSU1
GFOD1 IFI44L CHMP6 DRAP1 COL21A1 TWF2 HLA-DMA CBR3 TMEM50A IFI44 TM9SF2 ICAM1 INPP4B PCSK1N IER3 TIMM22 PCMT1 COG7 LAMA5 MLEC NPDC1 PSMA5 DDB2 AKAP8 EMCN
H2AC6 TRIB1 MX1 GDPD5 UBQLN2 RBM12B PRCP PTPN12 IFI27 CCDC71 CALM3 DAG1 SLC35A3 GLRX HMOX1 ATP6V0B CMTR1 E2F2 IQGAP1 LOC127933115 EGR1 THSD7A PLK2 MAGEH1 RBKS
GNB5 TNFRSF13B RIGI SNPH UNC93B1 FAT1 NCOA3 BST2 FCHO1 CORO7-PAM16 XPNPEP1 TARBP1 KIAA0319 CNPY4 DDX60 AMPD2 SEPHS2 DENND2D RSAD2 BACE2 GET1 SLC50A1 SETD1A STXBP2 LGALS1
TNFSF9 ADAR IFIT3 DDN FKBP1B ZFC3H1 LYN ARHGEF3 ZNF646 IGFBP3 ATP1B2 GDE1 ELAVL3 ACP5 EDNRA IRF9 PLXND1 CCNF TCEAL2 CRIP2 ZFP36 TCF15 PI4KA ATG2A FAM110D
EIF4G3 ABCB6 H2BC5 NR1H2 GPBP1L1 WDR44 H2BC9 HSD17B10 CYP11B2 PTK2 DPY19L4 MBOAT7 UGDH HDAC7 SNAP29 MAPK3 RAC2 RAB3A CBX6 USP18 TRIM5 UBA7 CBX7 SIX1 DDX10
PMP22 CASP9 ADGRL4 CALCRL SHFL TLE6 HLA-E CYTH1 H2BC4 INPP5F FANCF PIK3R2 OAS3 ADGRL1 HABP4 HERC5 GATA2 RND1 FKBPL GPR137B APEH CYB561 GPR162 CLTC RUVBL1
STUB1 LSM14B TYW2 H1-2 TARS2 OGFR UAP1L1 DNAJB2 GID8 LBR SLC2A6 ETV7 COG2 UNC13A MACO1 ARHGEF17 QRICH1 RGN UCN NFKBIL1 TBX2 SCGN ELAPOR1 ORMDL2 STX16
SIN3B PTPN1 ECE1 SGCE CATSPER2 EFCAB14 LEMD3 DYNC2I1 SERGEF ENPP4 SGMS1 MYLIP ROGDI CELF3 BIN3 CLDN6 NDUFV1 AHR PDLIM1 MINDY1 RHOF AKR1C3 TDRD7 MUTYH TESK2
GJA4 TMCO1 ARMCX4 SLC22A17 AP3M2 CCL3L3 CRYZL1 ARAP1 ADGRD2 SNAPC2 USP6NL

Decreased expression (315):
ADI1, BDH1, SLC5A6, FAIM, CD320, RPIA, GLOD4, FOSL1, TCTN1, PLK1, PCNA, TCERG1, STAP2, SUV39H1, PSMG1, CCNA2, PLEKHJ1, SLC35F2, KEAP1, PPP2R3C, ZW10, TLCD3A, SACM1L, PLOD3, TRIB3,
RRAGA, NUP85, ISOC1, PGM1, CNDP2, CCNB1, PROS1, CCNB2, TATDN2, CDK1, CRELD2, POLR2I, SLC7A5, TMEM109, CASP7, CHEK1, MELK, PCBD1, SOAT2, PUF60, GTPBP8, UBE2C, LOC124907782, SPAG7, NNT,
NFKBIA, FOXM1, LRRC41, SMNDC1, TMEM97, MYBL2, SLC35B1, ITGAE, AURKB, RPS4Y1, ECH1, DCK, TES, PCCB, MYO19, NGRN, KLHL21, HMGA2, GINS2, MSRA, IARS2, POLE2, SQOR, ATF5, DCTD,
ICAM3, HYOU1, HMGCR, MYLK, BUB1B, CDC25A, MRPS16, SPAG4, SLC25A13, GNAS, ZBTB35, CDC25B, HADH, MRPS2, KIF11, YKT6, CPNE3, CENPE, HMGCS1, ZNF586, CDK4, CDCA3, DERA, ABL1, LRIG1,
PTS, XRCC3, YME1L1, POLE, MOK, TUBB6, TERT, TFDP1, MRPL39, PHF2, GPN1, CHAF1A, USP22, KIF15, AURKA, TMEM147, SMC4, BIRC5, PDCD5, TIMM9, ACOT2, CDK5R1, TRIP13, FBXO7, THOC1,
FANCC, CDT1, USF2, ITGB5, TIMELESS, TCEAL4, HMMR, RPH3AL, TLR4, PMM2, POLA2, FAM174C, KIF4A, CASC3, RELB, TSPAN6, WASHC4, CDCA8, NENF, UGT2B17, PARPBP, TROAP, AVEN, CSK, STAMBP,
VBP1, UFC1, NUP58, UBA2, TTK, ZNF282, DNAJC9, HEBP1, ZNF274, PPIE, ZBED1, SMAGP, MAPKAPK5, ELAC2, PSMB6, FANCG, CCNH, ATP5PF, OXCT1, PSMD8, CRYZ, PHF10, EXOSC8, TOP2A, LYRM1,
NRIP1, HRAS, RFC3, LRRC61, PPARG, ATP9B, ANXA7, POLDIP2, MRPL19, SARS2, PARVB, YAP1, CHAF1B, POMK, ZMYND11, MPDU1, NUDT15, TBCB, BCL7B, MRPL12, UBXN8, COA3, GALE, MTARC1, WTAP,
NUP88, CPSF4, SKA1, BIRC2, FXYD3, PAICS, GINS1, GNPDA1, ACO1, NDUFB2, MICALL1, AEBP1, KIF14, GINS3, ELSPBP1, NUP62, NDUFS6, SLCO1B3, MSL1, LAGE3, MCM5, GTSE1, AGMAT, NCF4, ATP5ME,
PMF1-BGLAP, KRCC1, TSSC4, MCM10, CTSL, HJURP, RAD51AP1, HACD2, ENOSF1, NEK2, UBE2G1, POLK, CCDC59, TTC19, MAD2L1, TFCP2L1, DEPDC1, ALDH5A1, LPAR3, ANP32B, USP9Y, PXMP2, HLCS, COX7A2, CEP55,
CDC73, SPRR3, TEAD4, VPS4B, MRPL3, RPL3L, DONSON, TIMM13, POM121C, NCAPH, NSMAF, DHFR, CLEC5A, UTP18, BARX2, HOXB9, NSDHL, DNM1L, NME2, PFKL, COX10, ZWINT, NCAPG2, TNIP2, HGSNAT,
KLHL11, CPNE2, LARS2, SMPD2, CUL1, NAA15, COPS3, IGHMBP2, PAIP1, CARS2, ITPA, ASGR2, RFC5, RHOH, FLOT2, AIMP2, SGPP2, OIP5, CCR8, C2CD2, GRTP1, IRAK1, PCK2, KRT13, CTDNEP1,
PTPN18, PLA1A, LSM6, POLD1, FST, IGFBP2, TPM1, ZIM2, ASPM, ATXN10, MLC1, SCMH1, KIF5B, G6PC3, EPB41L4B
